Organism: Homo sapiens
Source: Enrichr library LINCS L1000 Chem Pert
Set type: genes differentially expressed after treatment with a drug or compound
Resource: https://clue.io/

Up-regulated or higher (19):
BCHE, CAMK2N1, CCNG2, CLU, CNOT4, ERBB4, FNDC3B, HERPUD1, HSP90B1, IFI27, MBOAT7, MTSS1, NFATC3, PTCH1, SAT1, SPARCL1, STXBP2, TCF7L2, WLS

Down-regulated or lower (29):
CKLF, JADE2, SERPINE2, ATP6V1D, SNAP25, EGR2, SPINK1, ACTB, TRIP6, HOXC6, KRT10, TPBG, MET, FCER1A, NPY1R, TSPAN8, ZDHHC6, PRSS2, RELB, EGR3, COL5A1, GJA1, COL6A2, TUBA4A, TGFBI,
PHLDA2, YWHAE, FOLR1, SFN

Gene list: LJP005 SKBR3 3H-AZD-6482-10
